Gene list: A549 PF-573228 1ΜM 24H
Species: Homo sapiens
Database: Enrichr library Sciplex Drug Perturbation Signatures 2025
Set type: genes differentially expressed after treatment with a drug or compound
Resource: https://jaspar.elixir.no/

Up-regulated or higher (500):
GPAT3, RUVBL1, SBNO2, PDE4D, DENND5B, MTBP, RPS2, RAD18, WAC, TYW1, PRPF38B, UBE3A, ABL1, CHD9, MAST2, SMC4, KPNA6, LSM3, BIRC6, FANCI, RNASE3, S100A10, INO80, HECTD1, GLO1,
MAP4, MAP3K13, NBR1, CPPED1, SMG6, B9D1, GAN, NFIB, CHCHD3, HSPH1, SLCO3A1, CELF1, MECP2, WWTR1, JPT1, PKN2, U2SURP, MRTFA, MGST1, RFWD3, GATAD2A, CEP192, AHCYL2, PDGFD, PLEKHA6,
PTPRM, PFN1, NQO1, HNRNPR, ERCC8, MRTFB, ANXA2, ATRX, TRAPPC9, GRAMD1A, IPO9, SCFD2, RABGAP1L, CKAP5, HIPK2, PRKD1, BRCA1, NDUFS4, SGO1, PRKRIP1, TCP1, NRIP1, EIF4E, ERC1, MICAL3,
AAK1, CNKSR3, KRIT1, GPHN, ARL3, DNAJC6, PDSS2, FUBP1, DTL, EIF2B3, CUTA, MTDH, CAP1, TMTC2, TMEM143, SEPTIN9, GTSE1, CCDC80, GXYLT1, AATF, KIF20B, LIN54, FOXA2, TBC1D5, RDX,
SLC3A2, DIAPH3, LARP4B, COX8A, CCDC88A, NR2C2, CBX3, H1-3, NUSAP1, BRIP1, BUD23, DNAJC5, PROCR, CENPK, WDR44, HECTD4, NBAS, MIPEP, SNX5, GNAQ, CELSR1, UTRN, RBL1, CEP57, TRAP1,
KDM2B, WNT7B, LMF2, EXOC4, CDK6, MSRB3, PACSIN2, PRKCA, PAN3, LMNA, PDE4B, SLC30A9, SMIM44, LCOR, LOC112694756, GLI2, KMT2C, MED24, ATAD5, WDR7, LMAN1, HDAC8, RPS23, ATP5MF, PPP1CA,
ELOB, BCL2L13, ABTB3, DPP8, TTF2, VGLL4, PPP3CA, FLNA, TMED10, OSBPL11, PRR14L, IGSF11, ROCK2, UFL1, POC1A, COQ8B, MLEC, BCL2, TUBA1C, PUM3, ALDH3A1, S100A4, FBXO11, WDR70, UCK2,
VWA8, MIS18BP1, SET, UBE2S, ALMS1, EIF5B, HNRNPU, TTC27, PDE3A, ZNF195, TMEM178B, ATAD2, SLIT3, MCM10, CSNK1G3, SMAP1, CEP164, UQCRC2, ZBTB7A, RTN3, PFKP, NEIL3, SSH2, HSP90AA1, RAP1GDS1,
MYO1E, SDCCAG8, NTRK3, NDUFAF6, JMJD1C, BASP1, EIF4G3, WDR26, KIF22, MRPL41, QARS1, UBAC2, RPL7, ALDH3A2, NT5C3A, TXNDC12, PRKDC, GGNBP2, TPI1, PLCH1, HACD3, PLAAT3, XPO4, EIF4B, CHD4,
GALM, DENND1A, COASY, TUBGCP5, PTP4A2, ZFAND3, NCOA6, DHX34, DIDO1, SMAD3, SEC31A, MAP3K2, CENPE, PRR11, UBQLN1, INVS, PRIM2, MAP1B, DTNB, TTF1, SETD5, NUP93, MKI67, TTLL10, USP15,
CHST11, TUBA1B, GABRB3, PSMD1, CYP24A1, TKT, CENPC, RACGAP1, FTO, POLR2L, USP32, KDELR1, SETD3, DHX15, CCDC12, TYW1B, SEC16A, PLEKHA8, ZNF207, PRRC2B, FARP2, MTF2, HGS, EMC3, SBF2,
MYO10, ELOVL5, CLNS1A, RALGPS2, XIAP, CFAP36, DGKD, CCNK, RFX7, COX4I1, CASK, PPP1R12B, PROC, SNRPD2, DDX56, EZH2, RMDN1, DHX8, CUL3, TMEM165, MPG, AKR1B10, CDCA2, USP37, NOL10,
ASPH, SULF2, BTF3L4, PLD5, ADGRA3, CPLX2, HLCS, KIAA0319L, UBAP1, ECE1, IST1, TCF7L2, PTMS, KIAA1671, GPR39, EP400, PRMT3, BCAS3, EWSR1, GNPDA1, KIF1B, BPTF, TSKU, MPHOSPH9, DDX46,
CCT4, PPIG, AHNAK2, NSD3, NCKAP1, KAT6B, DLG1, CAMK2D, COX6A1, NRCAM, ZNF292, WWOX, TMPO, ZNF680, SMC5, EXT1, NOP56, GCLC, TEAD1, KIF14, LGR4, SIRT1, CCDC47, EPN2, FAM174B,
PPM1G, CHLSN, MTCL2, AK1, FLYWCH1, POLA1, DIS3L, UBE2D3, PCMTD1, DNA2, CLASP2, TRIM56, TOP2A, LRRC28, BLM, HNRNPAB, PIR, CMIP, PRKCI, ATP11C, BLMH, CRTC3, NHS, TMED3, NFIA,
RBM47, BBX, MDN1, PEX26, KDM2A, MACROD1, NCAPD2, MAGI3, DEK, LTBR, ZC3H13, SFT2D2, ERBIN, LRCH1, NIPBL, GLG1, PAICS, EIF3A, RSRC1, IGF1R, MGME1, MAPKAP1, PDXK, SMIM14, TNPO3,
HSF1, SELENOI, PIP4K2A, KIF18B, DSPP, ACACA, PPHLN1, MCPH1, NR2F2, SMARCAD1, PRDX1, MAP7, DCBLD1, HDAC4, VEZT, CCT3, EFTUD2, STAU2, LRIF1, ATPAF1, DSTN, PTGES2, GAPDH, BUB1B, MTUS1,
CENPP, SLC25A25, UIMC1, ATP2B1, MARK3, ABCC2, GCN1, POU2F1, RARB, NEDD4L, SLC25A21, PTER, KRT81, RAB10, TASOR2, NUDT19, ANP32B, ASF1B, PRKCE, VTI1A, CADM2, ITFG2, ZNF618, PCM1, VPS51,
AUTS2, MYO18A, CSNK1A1, MEF2A, ICE2, MELK, SRPK1, CNOT9, KRT7, PFKFB3, IWS1, KRT18, RBM25, ARHGAP11B, CDK5RAP2, CTSD, ANXA1, ATF7IP2, PPP4R3B, VGLL3, GULP1, HNF1A, CENPF, DOCK10, PCSK6,
CREBBP, UBR5, KATNBL1, FAM107B, ADD2, NAP1L1, NSMCE2, PBX1, SLC7A5, MBNL1, RIC8B, NUCKS1, ENTREP3, GALNT10, FAT1, GMEB1, NF1, FBL, ATG7, NUP98, PPIB, FBXO16, CEP89, XPO1, NOVA1

Down-regulated or lower (499):
UNC13A, UEVLD, CLASRP, KLF6, ANO5, NRDC, MKLN1, RARS1, ITGB1, ANO10, NUMB, RERE, PSPH, HGSNAT, EIF1, PCED1B, AAGAB, TBL1X, RNF111, BCAR3, PLCB4, RPL30, USP7, BHLHE40, GBE1,
UACA, SYAP1, SENP6, TAC4, GALNT1, TP53, VDAC2, GPRIN3, PHGDH, PTPRA, SANBR, TRIO, PRPF8, STAM2, TSPAN14, CTNNA1, DNAAF9, KIFC3, IARS1, PON2, EIF2S3, ZNF652, HDAC7, HMBOX1, RRAS2,
UBE3C, TNPO1, USP36, BCL2L1, AP2A1, PPP2R5E, VSIG10, GFPT1, TAPBP, ACBD3, RAB1A, RPS19, FXYD5, XPO7, RNF213, LRRC23, NPLOC4, NR2C1, ZNF33A, PDE8A, RPS6, ABTB2, ANKRD30A, TULP4, APP,
NCOA3, VCL, HIF1A, LARP1B, SKIL, FOXP1, ARHGAP26, POTEF, NFAT5, PPARG, SLC16A4, RNF19A, CSDE1, TTC17, SLC39A11, UGGT2, STK24, SLTM, SKI, ZFAND6, JUP, BAIAP2L1, CDC37, SUPT16H, RUNX1,
FBXL20, LINGO2, DENND4A, GOLM1, SQLE, PIK3C2A, MEIS2, MARF1, ETFA, PLAUR, RPL27A, SPTBN1, ATP1B3, RAPGEF2, CKAP4, CP, RB1CC1, MUC5AC, CDC42EP4, TSEN2, TMC5, NTN4, PLEC, FAM13B, RAPH1,
HSPB1, POGZ, MBTD1, AKAP12, PCDH9, OLA1, GPCPD1, SESTD1, KMT2A, ITGA6, SCD, PAPPA, FAM177A1, ARHGAP9, NAA25, AIG1, FBXO34, ATXN1, RPRD2, NRG1, CCDC97, TNFRSF10B, AHCTF1, CSGALNACT1, CYB5B,
TTC19, PSMA7, ERRFI1, KIAA1549, SEC22A, ARL15, SMG1, KRT8, RBM14-RBM4, ABI2, TM9SF3, HNRNPM, TRIB3, CD2AP, DYNC1H1, C5, CALD1, FNDC3B, MAGI2, SP100, PRTG, LURAP1L, MARK2, LLGL2, PPP1R9A,
WWC2, LRP10, SLC25A37, PLEKHM3, DSG2, SREBF2, WNK1, PCNX1, MTERF4, CEP350, TMEM41B, NR6A1, PKD1, KANK1, NFE2L2, CERS6, RPL15, TFPI, PTPN12, IMMT, TCF12, PDLIM5, SEC63, AKT3, MYADM,
TBC1D8, NMT1, SUMF1, ZBTB20, MAU2, UBASH3B, CALU, ATP1A4, ZMYM2, S100A6, ARPC2, IQCJ-SCHIP1, ARHGAP21, GSTP1, ELF3, PHC3, AKR1B1, GRIN2D, ARID1B, RBPMS, TMOD3, EPC2, TTC28, PSME4, DYNC2I1,
TUBD1, ZSWIM6, PKN1, SHANK2, SETBP1, NLK, EGFR, ERC2, PPT1, RPLP0, TPM4, CACNA1D, THSD7A, CDK19, SH3RF1, CNTNAP3B, MORF4L2, MYO6, DST, FLNB, MAP3K14, CA12, THSD4, KIF13B, RAB6A,
MAML3, CMTM4, TMEM117, NR4A2, ILF2, GNAI3, HAUS6, SINHCAF, BZW1, MUC5B, VPS13C, MGAT5, PTPN11, ZKSCAN1, SPAG9, OSGIN2, EGLN1, KLF13, SIPA1L3, SQSTM1, DOCK5, FOSL1, LPGAT1, LUC7L3, PLEKHA5,
ENSA, IREB2, FCGBP, AP2B1, NAMPT, LITAF, DUSP5, NKTR, AKR1C2, COL5A2, GPX2, FRMD3, SUMF2, TLK1, UBE2R2, SYNCRIP, SLC38A1, KDM5A, DCDC2, NCOR1, HNRNPLL, GOT2, DIAPH2, SLC35F3, PICALM,
RPS9, CTSL, CNKSR2, MTHFD1L, CAVIN1, LPP, SLC12A2, FAM222B, N4BP2L2, MICU1, FAM20B, VPS41, EPS8, KARS1, FHIT, SPIRE1, KRT19, FN1, CNNM1, STAT3, SNX25, CALCOCO2, KPNA4, RBM20, IGF2BP2,
ABCC3, RBM39, PMEPA1, CHPT1, VPS35L, GPC6, PALLD, CST3, TNS3, ARIH2, GARRE1, CPEB3, CDC42BPB, CSTPP1, ABL2, CCDC91, TRAK1, TUT7, ARHGAP12, SLC11A2, WSB1, BCAT2, OSBPL9, PRC1, L2HGDH,
ECHDC1, GOLGB1, TP63, RAB7A, TNRC18, PTK2, ESYT2, TRNAU1AP, P4HB, STIM1, MVP, RREB1, SUPT6H, PDS5A, SNRPB, ANXA13, CCDC57, HINT1, SLC38A2, LDLRAD4, UPF3B, MAP2K4, MACROH2A1, EZR, FGA,
CEP95, MFHAS1, TCP11L1, STRN3, MED14, GIT1, PPP6R3, ZNF780B, HUWE1, MYH9, SYT1, AHNAK, GRB14, MSI2, SNRPA, SUCLG2, TBCE, BMERB1, RPL29, RNF145, GLS2, LRMDA, WDR20, TRA2A, RNF216,
IL13RA1, AFF1, P3H4, RPL28, SMARCA4, ETS2, KIF13A, RETREG3, RPLP1, ARIH1, JAK1, PSMD3, HIP1, CYSTM1, ARHGEF28, BRWD1, MED13L, HOMER2, RIN2, PERP, RPS20, SHLD1, ALDH1A1, UBE2H, ANKRD27,
PITPNM2, EPC1, RPS14, ATP6V1D, TANC2, GATAD1, BMPR1B, GPRC5A, RAB3GAP2, ACYP2, CACNA2D1, RPL35, RBM3, RPS11, SON, CEACAM6, B4GALT1, PM20D1, FEZ2, ROBO1, ZMYM4, EDARADD, MACROD2, IL15, ARFGAP3,
ANKRD28, ARSD, FKTN, SLC20A2, AVL9, POC1B, MINK1, SRGAP1, ARHGAP35, IQSEC2, UNK, GATAD2B, MAP3K9, HNRNPL, TNFRSF1A, ZFP64, SEZ6L2, RPL23, RNASEH1, ADD3, PPP4R1, FBXL2, RPN1, EHMT1, YY1,
TACC2, PRKCSH, MON2, ANK3, PLCB1, DAPK1, RHPN2, SRBD1, FGB, MYO1D, ATP8B1, FBXO17, PNPT1, ITGA3, HP1BP3, MORF4L1, VCAN, GSE1, TENT4A, ST6GAL2, LIPH, SPRED2, PTPRF, MBTPS2
